Silenced gene: KIAA1958
Species: Homo sapiens
Database: CM4AI KOLF21J CRISPRi Gene Perturbation Atlas, Harmonizome

Up-regulated genes (290):
GCK, GDF5, RAB40B, CD5, OR56B1, RTN4RL1, FRMPD2, ADGRF3, HELZ2, CALR3, LYST, ICE2, MITF, C3, PRR18, CNTROB, CLIC2, NUSAP1, KLHL42, TMEM17, CCNA1, MATN1, ARHGAP20, NANOS3, RERGL,
CYP2E1, RHOU, PRSS21, ISLR2, ADGRB2, ZNF699, SYT15B, CBY3, NPIPB15, RSPH9, C1orf56, FAM167B, SH2D4B, IQCM, PIK3C3, TEX53, CPNE5, RGS20, TMEM233, SLC25A34, P2RY13, SH2D2A, FBP1, MEGF10, RGS2,
TIPARP, SLC51B, TAPBPL, SLC4A3, MYO3B, DEUP1, IGFBP5, SAMD14, ELL3, MROH5, TECPR1, ADAMTSL4, CISH, CARD16, OTC, TMEM14B, RBP5, CAPS, TMEM266, H2BC7, ETHE1, AIFM3, SDC2, LASP1, NANOS1,
B4GALT6, IL11RA, GJD3, ANKRD44, F2RL2, ZNF772, RP1L1, C2CD5, HFE, MOB3C, ZNF548, CARNS1, IFIT1, ABCB5, AMN1, KYNU, ZNF501, SERPINA11, DPY19L2, BEST1, MFNG, DOCK8, MEGF10-DT, C1orf116, MEDAG,
ANG, BTBD18, LOXL4, BCL2, IFIT2, ZC3H4, NFKB2, FUT2, PTH2R, LGALS9, AKR7A3, C1QTNF2, PLEKHJ1, BTNL8, CCDC192, MAFB, NOMO1, SPRYD4, TTLL10, SLC28A1, MR1, RAB3IL1, VWF, MGAT4D, GGACT,
FOXB1, CRHR1, DHTKD1, HSD3B7, ITPRID1, KRABD2, RHCE, CHPF2, VSTM2B, MYORG, SGTB, POPDC2, PAPOLB, ASB14, SSC5D, IL36R, RPL4, SLC1A2, DHFR2, NLRP2, CLDN23, PSMB9, ASB2, AGBL1, TMEM217,
C8orf48, C11orf71, SHISAL2A, TCL1A, CCDC121, COL24A1, CATSPERD, ADCYAP1R1, CYP3A7, PYDC1, SPDYE21, ITGB7, HLA-DRB1, ACTA2, TWIST2, LRRK2, GPR83, LCT, DEFB131B, REEP4, ECE2, IRX3, TLR5, CD7, ACADVL,
COL6A1, PLCL1, ZC3H11A, CD72, BTG4, ZDHHC1, GRM6, ITPKC, RHBDL1, TOMT, SEMA3B, SLC5A10, CAMK2B, C19orf84, RIPOR1, CPHXL2, ITGAE, ZNF718, P2RX7, KIAA2012, ZNF730, ADIPOR1, CHMP6, SLX1B, PDSS2,
CCDC152, TLN1, CHSY1, PCDHA8, GAPDHS, P2RY12, TSNAX, MIER1, AK9, FAT2, CNTNAP1, ADAP2, PCDH19, COL1A1, NOTCH2NLB, FBXO32, NMNAT3, CLBA1, MAOA, CDH12, ADAM12, KCP, PCDHA11, CFAP221, PVALB,
PROKR2, HSD17B1, PGM5, BRINP3, SLC6A1, PROX1, PCDHB16, TRAM1L1, NEUROG2, FOXO4, AK8, MAP10, TEX22, MXRA5, CD200R1L, TMEM176B, ATP6V0D2, MGAT4A, INSYN1, INKA1, FPR1, NOVA1, OAS3, VCX3B, GOLGA6L7,
TNS2, TNFSF4, GUCA1B, CRLF1, PANO1, IRF4, CDC25A, INCA1, GNA15, LRRC51, PRCD, IFI6, ELFN1, TTBK1, CNTN3, BMI1, TNFRSF11B, GLRB, SYTL5, LARP1B, PLGLB1, CMYA5, MYMX, NR4A3, IRF2BP2,
DDX60, TAS2R30, SH3RF2, CDH9, ASXL3, SMIM24, OVOL3, MAP3K5, OPTC, GIPR, FLRT2, SLC38A8, AFG2B, C2orf72, PCDH11X
